Organism: Homo sapiens
Source: Enrichr library RNAseq Automatic GEO Signatures Human
Set type: genes differentially expressed between conditions of a GEO RNA-seq study

Up-regulated or higher (250):
ABCB9, AC004953.1, AC073063.10, AC090094.1, AC090958.5, AC092651.1, AC105052.1, AC110299.5, AC138645.2, AC255093.1, ACER1, ACTG1P12, ADAD2, AGAP12P, AIPL1, AL353898.1, ANKRD62, ARF4P4, ARL17A, ATP5F1D, BCRP2, BIK, BLOC1S5-TXNDC5, BMS1P7, C19orf18,
CALB2, CARMIL3, CBARP, CCBE1, CCDC106, CD6, CFAP210, CFAP46, CH17-264B6.4, CICP4, CLDN22, CLK3P2, CNGB1, COL11A2, COL5A3, CPNE6, CPXM1, CRIP1, CRIP2, CROCCP2, CTC-281F24.5, CTD-2192J16.22, CTXN1, CYP2F1, D2HGDH,
DHFR2, DNAH2, DPRXP2, DRC5, DUSP4, DUX4, ECEL1, EGR4, ELANE, ESPNP, FAAP100, FAM157A, FAM197Y2, FAM238A, FAM86B2, FAM90A25P, FBN3, FER1L6, GATD3, GHRHR, GLP2R, GOLGA6L10, GP1BB, GPR26, GPR83,
GPX3, GRIK1, GRIN2D, GRIP2, GSTM5, GTF2IP13, GUSBP5, HES5, HLA-DRB3, HMGB1P31, HNRNPA1P7, HRNR, HSD11B1L, HSFX2, IGF1, IGF2, IGFN1, IL9RP3, INTS1, JOSD2, KCNK3, KIF25, KIF28P, KLHL25, LLNLF-176F2.1,
LRRC2, LTK, MAPK11, MAS1, MED16, MED28P8, METTL26, MISP, MKRN9P, MMP23B, MS4A15, MS4A8, MUC3A, MUC4, MUC5B, MUSTN1, MVD, NBPF20, NEDD8-MDP1, NOXA1, NPAS4, NPIPB15, NR4A1, NUTM2E, OBSCN,
OR2L1P, OR2L2, OR2L3, OR2W3, OSR1, P2RX5-TAX1BP3, PER2, PHLDB2, PI3, PKD1P5, PKLR, PLEKHN1, PLXNA3, PMS2P7, PNCK, PNKP, PNMA5, PNOC, POC1B-GALNT4, PPP1R27, PRB4, PRKCG, PRR36, PRTN3, PSPHP1,
PTP4A1P6, PWP2, RASA4B, RBBP8NL, RFLNA, RIN1, RNF208, RP1-172N19.1, RP11-110I1.5, RP11-1212A22.1, RP11-139K1.2, RP11-196G11.1, RP11-206L10.2, RP11-274M17.1, RP11-301M17.2, RP11-303G3.6, RP11-342M1.7, RP11-350J20.9, RP11-411G7.2, RP11-436M15.1, RP11-452N17.1, RP11-468E2.2, RP11-49K24.9, RP11-514P8.6, RP11-546M4.1,
RP11-566K19.12, RP11-574K11.27, RP11-578F21.6, RP11-57K17.1, RP11-58A11.2, RP11-632K20.2, RP11-697E2.12, RP11-72M10.4, RP11-820K3.3, RP11-974F13.1, RP4-583P15.14, RP4-591B8.2, RP4-669L17.8, RP5-850E9.3, RP5-981L23.2, RPL32P26, RPL9, RTP5, S100A13, SAMD10, SAPCD1, SBF1P1, SCAND1, SCTR, SDK1,
SFTPA2, SLC2A3P2, SLC5A2, SLC68A1, SLC75A1, SMIM45, SPATA2L, SPDYE10, SPDYE2, SPDYE3, SPECC1L-ADORA2A, SPON2, SPTB, SST, SSX1, STAG3L3, SULT1A4, SYCE1L, TBC1D3L, TCEA1P2, TCP11, TECRP1, TEX13C, TM4SF19-DYNLT2B, TMEM253,
TNFRSF14, TNFRSF17, TNNT1, TPSD1, TRIM46, TRIM58, TRPM1, UCN2, ULK4P1, UPK3BL1, USP17L20, USP17L4, VENTXP7, VWCE, WBP11P1, WNT7B, XAGE5, YWHAZP4, ZFP91-CNTF, ZFR2, ZNF500, ZNF587P1, ZNF603P, ZNF707, ZNF90P3

Down-regulated or lower (250):
A2M, ABCB1, ABCG2, AC009022.1, AC018641.7, AC074141.1, AC097374.2, AC145212.2, ACSL5, ADAMTS1, ADAMTS9, ADGRF5, ADGRG6, ADGRL4, ADORA3, ALOX5AP, ANGPT2, ANKHD1-EIF4EBP3, ANKRD20A17P, ANKRD20A7P, ANLN, APOLD1, AQP1, AQP4, B3GAT2,
B3GLCT, BCL6B, BIVM-ERCC5, BMI1, BP-21264C1.1, C1orf87, C1QA, C1QB, C1QC, CADPS2, CASP1, CAVIN2, CCDC126, CD14, CD93, CDH5, CDKN1A, CEMIP2, CFH, CFI, CGB3, CHI3L1, CLDN10, CLDN5, CLIC4,
CNIH1, CNN3, CP, CPNE8, CRISPLD1, CRYBA1, CSGALNACT2, CTNNA3, CYBB, CYP51A1P2, DACH1, DEPP1, DIPK2A, DKK2, DLL4, DNAJB4, EFHC2, ELOVL2, ELOVL5, ELOVL7, ENPP4, ERBIN, ERG, F13A1, F3,
F8A3, FCER1G, FCGR1CP, FCGR2A, FCGR3A, FGF2, FGFR1OP2, FLT1, FMR1, FOXF1, FRMD3, FZD7, GABPA, GADD45A, GFRA1, GIMAP1-GIMAP5, GIMAP5, GIMAP6, GIMAP8, GSTT1, HERC2P3, HGF, HIPK3, HLA-DRA, HMGB1P10,
HSPA1A, HSPA1B, IFITM1, IGFBP7, IKZF2, IL1R1, IL4R, IMPA1, IRAK3, ITGA6, ITGA8, ITGAV, ITGB8, KAT2B, KCTD12, KIAA0040, KLF9, KLRC3, KNSTRN, LCP1, LEF1, LGR4, LIFR, LMBRD1, LPAR1,
LRP2, LRRC32, LYVE1, MARCHF3, MATN3, MBP, MERTK, METTL21C, MIER3, MPZL2, MTND4P12, MYRIP, MYZAP, NEK7, NPSR1, NPY1R, NR1D2, OGFRL1, P2RY12, P2RY2, PAIP1, PAIP2B, PAPSS2, PCDHA13, PDE4B,
PDGFRA, PDK4, PDZRN4, PECAM1, PELI1, PI4KAP1, PIK3R3, PIK3R4, PKHD1L1, PLA1A, PLA2G4A, PLEKHG1, PLSCR1, PLSCR4, PMS2P6, PNMA6B, PNP, PRDM8, PRKAB2, PRRG1, PSG2, PTPRB, PTPRZ1, PYURF, RAB12,
RAB8B, RANBP3L, RAPGEF4, RASD1, RELL1, RGS1, RIMBP3, RP1-152L7.5, RP11-155G14.5, RP11-326A19.5, RP11-446H18.1, RP11-640N20.1, RP11-73M18.2, RPL17-C18orf32, RPL7P32, RPS10-NUDT3, S100A12, S100A3, S100A8, S100A9, SELENOP, SEMA3A, SERPINA1, SERPINA3, SERPINA5,
SESN1, SGCB, SGPP1, SIGLEC5, SLC17A9, SLC1A3, SLC2A1, SLC39A12, SLCO1C1, SLCO2B1, SMYD1, SOCS3, SPOPL, SPP1, SRGN, ST6GALNAC3, STAB1, STK38L, STOM, SULF2, SWAP70, TBC1D3C, TDRD9, TEK, TGFB2,
TGFB3, TGFBR2, TGM2, TIPARP, TLR1, TLR2, TM4SF18, TMED5, TMED7, TMEM123, TMEM14A, TNFRSF6B, TNNI3K, TP53BP2, TP53TG3B, TP53TG3D, TRAK2, TREM2, TSHZ1, TVP23C-CDRT4, VIL1, VSIG4, YBX3, ZFP36, ZIC3

Set: Widespread Autism Spectrum Disorders GSE107867 1
Study: GSE107867
